# P3H3

Organism: Homo sapiens
Source: Harmonizome dataset CM4AI KOLF21J CRISPRi Gene Perturbation Atlas
Set type: gene perturbation
Association: gene-gene perturbation associations by differential expression of gene A following perturbation of gene B
Measurement: gene expression by RNA-seq

prolyl 3-hydroxylase 3. The protein encoded by this gene belongs to the leprecan family of proteoglycans, which function as collagen prolyl hydroxylases that are required for proper collagen biosynthesis, folding and assembly. This protein, like other family members, is thought to reside in the endoplasmic reticulum. Epigenetic inactivation of this gene is associated with breast and other cancers, suggesting that it may function as a tumor suppressor. [provided by RefSeq, Aug 2013] (NCBI Entrez Gene Database, 10536)

Increased expression (198):
CRLF1, SLC6A18, ABCC9, ZACN, PDE6A, FGF21, ZNF503, FBXL8, LIPH, OR8A1, FAM187B, TMPRSS11A, XPNPEP2, WDR38, PCDHB14, PCDHA7, PCDHA2, ERAS, DPF3, ZNF99, NDRG1, LRFN5, BSND, RSPH6A, TRIM77,
TNS4, LCN15, UBA7, OCM2, NOA1, TMEM82, TMEM121, LRRC61, ZNF234, DIRAS3, FNDC7, AKR1C2, ZFP57, CELA3B, FOXA2, TM4SF1, TMEM151A, PAX6, SLC15A5, TCHHL1, BRICD5, DRC11L, H3-5, HAO2, GBP2,
C2orf72, MYH6, MYH1, TRPC7, CXCL13, HTRA4, FAM237B, PMIS2, PIERCE2, CIMAP2, EPCIP, CFAP96, LOC124906010, ZNF593OS, H3-7, TERB1, GARIN1A, RTL5, TMEM126A, MUSTN1, S100G, NPFF, CFAP45, DNASE2B, CACNA1S,
CXCL16, CLIP4, PIK3CG, BBS5, CNTFR, UTS2, ABHD15, APOBEC3H, TMPRSS6, IFIT1B, C4orf50, LRRN4CL, CSF1, PRG4, NPIPB8, GPR132, ERVFRD-1, CHRM1, KLHL1, NANOGNB, PCP2, CDHR5, CDHR3, PRM1, SLC6A17,
PLET1, ADGRA1, HCRT, SOWAHA, NUTM2G, C9orf57, CSPG4, ZP2, DYTN, SPTBN5, TMEM132E, LCN1, CLEC4G, MCCD1, LMOD3, ACSBG2, VAV1, LGALS16, SLC25A35, EFCAB12, MSMP, IGIP, SLC17A3, ZNF750, ARL13A,
CLYBL, MYF5, KLK15, TEX12, RELN, C8B, SLCO2B1, SPEF1, MESP1, DLGAP1, SLC37A2, IL18R1, PNLDC1, IGFL2, STEAP4, BLOC1S3, LEP, TLN2, IL23R, HES2, PRDM1, VCX, B3GNT3, OR4D9, GRP,
GYS2, LDHC, ITIH6, PRR29, TMEM184A, GALP, CLCNKA, FXYD3, A1CF, TCN1, MEIG1, PRAP1, CHRDL2, OR6B1, CEP128, FAS, KIAA2013, DISP3, ELL2, GPR180, SPRYD3, IL11, CREB1, EXOC3, IER2,
PKD1, HPN, CSK, CD2BP2, CEP76, IGF2BP1, SLC7A6, BCL2, FBXO9, IQSEC1, SLC38A2, FAM117A, VPS54, MCPH1, PKD2, SH3BP1, NME7, DDOST, FAM193B, GOLPH3L, RET, RYR3, SGPL1

Decreased expression (92):
C5orf63, RPL13A, STARD8, DLD, AP2S1, SPON2, TMSB10, NACA, RABL3, PYGB, CFAP300, KLRD1, ANAPC2, PABPN1, KLHL14, PKD1L2, C12orf60, CKS2, PJVK, ZNF311, AFF3, RPS26, CA11, RPL39, UQCRB,
EEF1A2, AP4E1, RNF13, CFAP54, ABCC3, C9orf78, FGF4, CATSPERQ, ALDH1A1, C1orf74, PAPOLA, TNFSF9, PGAM2, KLHL31, SLC16A8, NPNT, ART3, ENPP6, FLI1, SFT2D3, LOC105378220, PSTPIP1, CCDC78, DRD4, PKHD1L1,
CDHR4, ERICH6B, GABRR2, RASGRP3, ITGA11, SIGLEC15, TAPBPL, PPIF, CTSO, OR4D1, C6orf163, TUBA8, KCNH1, DNAH6, KCNK2, NLRP1, IGFBP7, ETV7, C5orf47, CD101, TTLL10, PELI2, SCAF1, CEBPD, ZDHHC6,
NMB, PRSS3, CCDC102B, RALGAPB, DPP8, THNSL1, KANSL1L, NIPAL3, UBE2F, NSA2, MRPL44, POMP, NUDT16, FAM156A, GALNTL6, TCERG1, CSNK2A2
